# VANGL2

Organism: Homo sapiens
Source: CM4AI KOLF21J CRISPRi Gene Perturbation Atlas, Harmonizome

Up-regulated genes (220):
MAP2K3, H3C12, SLC25A32, QNG1, TAS2R19, MMD, CRELD1, CMTM6, ZNF174, TPTE, GATA6, PDE8B, UCN, TGM6, LIPK, GABRG3, SPATC1, TMEM151A, RUNX3, PNMA6F, DUSP29, BNIPL, RSPH10B, AQP11, SERPINB3,
SRMS, TMPRSS5, SCT, AKR7A3, SCN2B, ODF4, BTNL9, GGACT, COX20, FMO2, STARD6, ZNF843, CCNQ, EGFL6, NPFFR1, TNFSF10, SULT1C3, CHTOP, IFT140, ANKRD63, HTD2, TNFSF4, TKTL2, ZHX1, ARSF,
C1QTNF7, KLHL6, NFE2, EIF4B, SPAG8, PHF24, AGBL4, MYOC, SPMIP1, SLC22A16, ANKRD28, CACNA2D4, OVOL2, SNTN, ASTL, SLC24A5, ELOB, RPS18, S100B, L3MBTL2, EPHB3, MT1M, FATE1, PLAUR, ERMP1,
GNAT3, CRYBB3, SLC2A1, ITGAM, C7orf57, NFYA, SERTAD1, PRH2, CDC123, ACOX3, OTOA, HUS1B, SH3TC2, DMRTA2, TBX15, FAM168B, KLC1, MLST8, ABCA12, ACADL, ITGB7, LYL1, BLK, KDSR, SLC28A1,
EPOP, UBE2Q2, CALML6, NEU4, PPP1R3C, SPMIP9, SLC25A41, SEC11A, MGST3, CTRB1, EXTL1, ZNF165, SHLD3, CCDC83, BTK, EIF3A, PAX3, HRAS, CACNG3, MOGAT3, OR4N2, MUC22, RRM1, MS4A13, UNC5C,
THY1, PNLIPRP1, MPIG6B, GTF2H2, ARL14EP, GNG5B, EXOC3L1, ZNF554, NT5DC4, GH2, GJB5, LY6G5C, MDFIC2, PFN4, CCNB2, KLHL33, OSR2, PRICKLE4, TMPRSS11D, STAT5B, TAT, PARP10, ESPNL, PPP1R3A, KCNJ14,
CAGE1, SPDEF, RNF19A, RLN3, CD53, CD248, RIBC2, SNPH, ERLN, NDST2, CXCL2, MR1, LY96, CSNK2A2IP, CRYBB2, TPRX1, GNMT, SHROOM1, PDZRN4, RNF123, MMP12, LRRN4CL, SFXN3, SLC34A2, FCGR2A,
UTS2B, CTF1, AKR1C2, MYO16, NKX2-4, GPR35, ANKRD53, GDF9, CCDC154, ECM1, MID1IP1, MINAR2, QTGAL, GHRH, TRIM29, C10orf53, REM1, INKA2, SPMIP8, RERGL, SPMIP10, NPPA, OAF, ART3, FGFR1,
NR4A3, TRIM38, CYLC2, RSAD2, SFTPB, CYP3A43, ELF4, ABCB11, LSS, KCNJ15, HEATR9, TMPRSS12, CPLX3, AMDHD1, MSL3, SEL1L2, SPHKAP, ASRGL1, TENT2, NMUR2
